Set: C9ORF96 knockdown 96h HA1E
Species: Homo sapiens
Database: Enrichr library L1000 Kinase and GPCR Perturbations
Set type: genes differentially expressed after knockdown, knockout, mutation or overexpression of the named gene
Resource: https://clue.io/

Up-regulated or higher (300):
ABCF2, ACRV1, ACSBG2, ACTL7B, ADAM18, ADAM5, ADARB2, ADGRD2, ADGRG3, ADRB1, AFDN, ALDOC, AMPD3, ANGEL2, ANGPT4, ANKZF1, ANO3, APAF1, APOH, APRT, AREL1, ARPC5L, ASB6, ASB7, ASCL3,
ASIP, B3GALT5, BLK, BTNL2, C11orf16, C22orf31, CABP2, CACNA1I, CAPN10, CBR4, CCDC30, CCL7, CD1A, CD1C, CD1E, CD84, CDH15, CDH4, CEACAM3, CENPO, CEP72, CFAP46, CHRNB2, CHRNB3, CIDEC,
CLDN11, CLEC2D, CMKLR1, CNOT4, CORO2B, CREBZF, CRLF1, CROCC, CRYGA, CSTA, CXCL2, CYLC2, DCHS2, DDR1-DT, DIO3, DLGAP2, DNAAF1, DNAH2, DNAI2, DOK3, DRC4, EBLN2, EFCAB6, EGR1, EGR4,
EIF4A2, ELF1, ELOA2, EML3, ENTPD4, EPHX2, EPPIN, ERC2-IT1, ESS2, F2RL3, FABP1, FARP2, FASTK, FBXW10B, FFAR2, FGF6, FKBP1A, FNDC11, FNDC8, FOXJ1, FOXL2, FOXO1, FOXP3, FSTL4, GABRA4,
GCGR, GET1, GINS2, GIPR, GJA8, GLB1, GPATCH4, GPC5, GPLD1, GSE1, GSK3A, GSTM2, GTPBP1, H4C7, HAAO, HACL2, HEATR3, HGC6.3, HP1BP3, HS3ST3B1, HSD3B2, HSPE1, IBSP, IFNA10, IGHA1,
IL25, INSR, IQCC, IQGAP1, IRX5, IST1, ITGB3BP, JARID2, JRKL, KCNC2, KCNIP1, KCNK13, KCNQ4, KIAA0753, KLF15, LBP, LCMT2, LCP2, LDHC, LENEP, LIAS, LOC100093698, LOC100130331, LOC100131510, LOC79999,
LOC80054, LRCH4, LRRC20, LRRC37A4P, LRRN2, LRTM1, LYST, MAP2K5, MAPK11, MASP2, MEPCE, MFAP1, MIF, MMS19, MTTP, MYO1A, MZT2A, NAPG, NCAPH, NCDN, NDOR1, NECAB2, NEU3, NIPBL, NKX2-5,
NMI, NOSIP, NOX3, NPY5R, NR5A1, NTN3, NTSR1, OASL, ODF2, ODZ3, OR10J1, OR2H2, OR7C1, OR7E24, OSGIN1, OTUB2, PAK1, PAPOLG, PCDHGA1, PCDHGB6, PDGFA, PDLIM1, PDX1, PDYN, PDZRN4,
PEAK1, PFKFB4, PGK2, PHC3, PHEX, PHIP, PKNOX1, PLA2G6, PLEKHA4, PLEKHA8P1, PMS2P2, PNMA3, POU2F1, PPIA, PRKCG, PRKY, PRLH, PRPS1L1, PSKH1, PSMD12, PTGES, PVT1, RAB14, RAB28, RAB3A,
RAD52, RAI1, RBM26, RECQL5, RFC3, RGS2, RHPN1-AS1, RPL17, RPL18, RYR3, S100A12, S100A4, S1PR2, SDK2, SEC31B, SENP6, SESN1, SH2D3C, SHCBP1L, SIGLEC5, SIGLEC6, SLC22A14, SLC35A2, SLC35F6, SLC46A3,
SLC66A1, SLC66A3, SMCP, SMG8, SNIP1, SNRPC, SP140L, SPTBN4, ST8SIA5, SUN1, TAF6, TAP2, TAS2R14, TBX1, TBX6, TCTN3, TDRD1, TESMIN, TEX28, TMSB10, TNFRSF12A, TNFRSF13B, TNFRSF1B, TP53TG5, TRAF4,
TRBC2, TRIP11, TRMT11, TSC22D4, TSGA10, TSR3, TSSK2, TUB, TULP2, TUT4, TWF2, UBE2O, UNC119, USP21, XCR1, YES1, ZBTB1, ZBTB40, ZC2HC1C, ZC3H3, ZCCHC4, ZCWPW1, ZFP64, ZNF124, ZSCAN32

Down-regulated or lower (300):
AANAT ABCA2 ABCC9 ACADVL ACP1 ACVR2A ADAM7 ADGRB3 ADGRV1 ADRA1D AGFG1 AGPS AGTR1 AKR1B10 ALCAM ALPP ANOS1 ARNT2 ARPC2 ATG101 ATP1B4 ATP5MC3 ATP6V1G2 ATXN2 BLVRA
BNC1 BRD7P3 BSCL2 BTBD2 CA4 CACNA1B CACNA1G CD300C CD37 CDC123 CDC20 CDC37L1 CDC42BPB CDKAL1 CDKN2A-AS1 CDT1 CELA2B CHCHD2 CHFR CHGA CLCN1 CLIP4 CLSPN CLTB COLEC11
COLQ COQ8B CPAP CRBN CRISP1 CS CSN1S1 CSTF2 CTNND2 CTPS2 CYP2C19 CZIB DBP DCTN3 DCTN5 DCTPP1 DDX3X DENND2D DENND4C DFFA DHCR7 DNAJB5 DOP1A DYNC1LI1 EBAG9
EHHADH ELAC1 ELAVL2 EMC9 EPHA7 EXOC3 EXOG FARSA FBLN2 FCN2 FEN1 FERRY3 FGD1 FGF3 FKBPL FNDC3B GABARAP GAPVD1 GH2 GHRHR GNAQ GNAT2 GPM6A GRIP1 GUCY2D
GULP1 H2BC17 HABP4 HAL HCFC2 HEY2 HNRNPK IFNA2 IFNA5 IGF1R IL12RB1 IL22RA1 IQSEC3 ISG20L2 ITGAE JOSD1 KCNC4 KCND1 KDSR KERA KIF13A KLF8 KRT23 KRT8 LECT2
LHB LHX5 LIMS2 LMAN2L LOC100287387 LOC100287590 LOC100507619 LORICRIN LRIG1 LRRC2 LRRC8E LSM14A LYPD3 MAST4 MED8 MEST MFAP2 MID2 MISP MLL4 MLNR MMUT MNT MON2 MORF4L2
MROH9 MRPL2 MTHFR MTMR8 MYBBP1A MYG1 MYNN MYO3A MYO7A NDNF NDST4 NEUROG3 NHERF2 NPVF NRG1 NUCB2 OXR1 PAMR1 PARN PBOV1 PCYT1A PEA15 PEG10 PER3 PFKFB2
PISD PITPNC1 PKP2 PLA2R1 PLEKHH3 PLXNC1 PMCHL1 POLR3C POU1F1 POU6F1 PPIEL PPM1B PPP1R37 PPP1R3A PPP2R5C PPP4C PRKAB1 PRKAB2 PRKCI PRKRA PRLR PRR5L PSG1 PSG11 PSG2
PSG3 PSG4 PSG7 PSG9 PSMC4 PSMD10 PTPN21 PTPN9 PTTG1 PURG PWP1 RAB2A RAB40A RAB40AL RAF1 RBM12 RBMS2 REEP1 RGP1 RIT2 RMND1 RPE RPL7 RPRD1A RPS6
RUNX1T1 RXRB SBSPON SCCPDH SCMH1 SCNN1D SCUBE2 SERPINB1 SGCD SGCE SH3PXD2A SLC16A8 SLC17A6 SLC18A1 SLC25A21 SLC25A22 SLC25A31 SLC25A44 SLC25A6 SLC37A1 SMARCC2 SOCS6 SPATA6L SPHK2 STUB1
STX12 SUMO1 SUPT5H SYF2 TACR3 TAF13 TASOR2 TBR1 TCF12 TFDP2 THAP9 TIMM23 TIMM50 TIMP3 TMCC1 TMLHE TOX TPM1 TPT1P8 TRAF6 TRIB3 TRIM31 TTC17 TXN TXNRD2
UBA1 UBA3 UBR4 UGDH UMPS USP14 VAC14 VAMP8 VNN1 VPS45 XPOT YBX3 YIPF4 YWHAH ZBTB20 ZBTB5 ZKSCAN4 ZNF117 ZNF219 ZNF43 ZNF484 ZNF692 ZNF74 ZNF75D ZPR1P1
